Set: MGMT
Organism: Homo sapiens
Source: Harmonizome dataset CM4AI KOLF21J CRISPRi Gene Perturbation Atlas
Set type: gene perturbation
Association: gene-gene perturbation associations by differential expression of gene A following perturbation of gene B
Measurement: gene expression by RNA-seq
O-6-methylguanine-DNA methyltransferase.  (NCBI Entrez Gene Database, 4255)

Increased expression (246):
CFHR4, ZFP57, CASP4, AZGP1, OR10A2, OR2AG2, MUC5B, CEP295NL, ASB17, RSPO1, GYPB, PGAM4, PRELP, FAM90A26, STKLD1, SELPLG, SLC6A3, FGD2, SDR9C7, LRRTM2, IGFL3, KLRK1, SPINK6, NAGS, GPR26,
SLC23A3, SPAG8, FAM9B, PMCH, NPR3, RASGRF1, RBP4, CD3E, AMPD1, DBH, CLEC2A, LVRN, TPPP, TRIM73, PTGFR, RGPD4, SPDYE11, RIMBP3C, MUC22, CRYGN, MRC1, CPLX4, GSTT2, GPD1, LOC124901449,
ERVW-1, HAO2, OR10H1, UNC93A, STUB1, PNLIPRP1, TRPC7, RHCG, SPATA31C1, PKD2L1, PMIS2, GUCY1A1, SPATA31G1, TEX53, THSD8, LOC122526780, SMIM35, EZHIP, STPG3, MAJIN, GARIN1A, VXN, APOBEC3A, BDKRB1, SPATA22,
TMEM235, C3orf80, IRF5, PCDHB10, KLHL33, PCDHA1, ERAS, CYP26C1, HNF4A, COL19A1, OR11A1, TPTE, UGT2B4, RNF183, DLK2, GPR85, OR2D3, S100G, CCR3, RASAL3, C1QL3, CFAP45, PIGZ, TBC1D28, OLFML1,
CALHM3, SERINC4, KCNF1, CPA3, CLEC4C, PCDHGA7, BAHCC1, NUPR1, PRM1, RTBDN, ACSM5, ZMYND10, MORC1, A3GALT2, AKR1B15, MRLN, CNTF, CSTA, HCRT, LMOD3, EGR3, FSHR, KCTD16, CFI, MYADML2,
TSPAN19, POU4F2, GPR146, SERPINB2, PLA2G2A, HPGDS, CYTH4, MOS, UTS2R, TF, PIP, ACSBG2, DEFA5, B4GALNT1, VAV1, OTOP1, SLC38A8, MB, BPIFC, ASCL3, OR14A2, NPAS4, DEFB134, HNRNPH3, CYP2C19,
NKPD1, CD86, PIK3R6, IL10RA, PADI6, TMEM156, TEX35, IFNE, TRAF3IP3, ZPLD1, ASCL5, FUT6, MMP3, PRR15L, PLGLB2, LIMS3, C5orf46, C9orf57, GBX1, CALY, MATCAP2, VSIG1, SLC26A7, PTTG1, BCL2L10,
SLK, TTYH3, FUCA1, GPC4, TTC31, HMG20B, FSD1, CERS4, SMAD2, ALDH1A1, POMGNT1, C1orf54, PPARG, HSPA12A, BIRC6, TMOD2, MATR3, C6orf118, TLNRD1, OR1F1, TMEM145, FJX1, APCDD1, S100A16, RMI2,
SIX5, CAPN15, RPL34, SNN, NDUFB1, FAM229A, SFRP5, CTNS, ULK1, WDR90, LACC1, C6orf52, KIAA0040, ACOT11, TNS3, PRKAA1, VANGL2, TMEM184B, TBCE, CERS1, CEMIP2, FILIP1, DYRK1B, SIPA1L2, NDUFA3,
CD59, SERINC3, FUT2, RHCE, ZNF791, KIAA0930, GAD1, FPR3, SMPD4, CLEC2D, CFAP77, GPS1, HMGB2, APH1B, PTPRT, MCMDC2, PYCARD, ZNF48, RHBDD1, NBAS, CCNG1

Decreased expression (133):
- SMIM41 (small integral membrane protein 41)
- PWWP3B (PWWP domain containing 3B)
- ZNF841 (zinc finger protein 841)
- PCDHA13 (protocadherin alpha 13)
- DNAJC10 (DnaJ heat shock protein family (Hsp40) member C10)
- MAP1LC3A (microtubule associated protein 1 light chain 3 alpha)
- SCART1 (scavenger receptor family member expressed on T cells 1)
- ATP2B1 (ATPase plasma membrane Ca2+ transporting 1)
- SPICP3 (Spi-C transcription factor pseudogene 3)
- ZSCAN31 (zinc finger and SCAN domain containing 31)
- BBOX1 (gamma-butyrobetaine hydroxylase 1)
- ABCC2 (ATP binding cassette subfamily C member 2)
- OXTR (oxytocin receptor)
- LOXHD1 (lipoxygenase homology PLAT domains 1)
- PIGQ (phosphatidylinositol glycan anchor biosynthesis class Q)
- MSS51 (MSS51 mitochondrial translational activator)
- SPRY1 (sprouty RTK signaling antagonist 1)
- ROPN1L (rhophilin associated tail protein 1 like)
- KCNK13 (potassium two pore domain channel subfamily K member 13)
- BMP8B (bone morphogenetic protein 8b)
- VN1R1 (vomeronasal 1 receptor 1)
- PLGLB1 (plasminogen like B1)
- TSHR (thyroid stimulating hormone receptor)
- SUN3 (Sad1 and UNC84 domain containing 3)
- AADACL4 (arylacetamide deacetylase like 4)
- HTR6 (5-hydroxytryptamine receptor 6)
- TXLNB (taxilin beta)
- GNGT2 (G protein subunit gamma transducin 2)
- MMP21 (matrix metallopeptidase 21)
- CXCL2 (C-X-C motif chemokine ligand 2)
- CA1 (carbonic anhydrase 1)
- GJA5 (gap junction protein alpha 5)
- OVCH2 (ovochymase 2)
- LDHC (lactate dehydrogenase C)
- FGF9 (fibroblast growth factor 9)
- NRSN1 (neurensin 1)
- IGSF22 (immunoglobulin superfamily member 22)
- CERS3 (ceramide synthase 3)
- ANKRD61 (ankyrin repeat domain 61)
- H3-7 (H3.7 histone (putative))
- CRACDL (CRACD like)
- SPHKAP (SPHK1 interactor, AKAP domain containing)
- SMIM31 (small integral membrane protein 31)
- SPRR2F (small proline rich protein 2F)
- ISY1 (ISY1 spliceosome associated protein)
- ASB9 (ankyrin repeat and SOCS box containing 9)
- STARD6 (StAR related lipid transfer domain containing 6)
- FAM151A (family with sequence similarity 151 member A)
- TMEM275 (transmembrane protein 275)
- DLEC1 (DLEC1 cilia and flagella associated protein)
- RAD51AP2 (RAD51 associated protein 2)
- SMPD2 (sphingomyelin phosphodiesterase 2)
- KISS1 (KiSS-1 metastasis suppressor)
- KLHL1 (kelch like family member 1)
- LOX (lysyl oxidase)
- CCDC137 (coiled-coil domain containing 137)
- PPP3CA (protein phosphatase 3 catalytic subunit alpha)
- ARSD (arylsulfatase D)
- H2AC7 (H2A clustered histone 7)
- SMARCAD1 (SNF2 related chromatin remodeling ATPase with DExD box 1)
- SDC4 (syndecan 4)
- ARL8B (ARF like GTPase 8B)
- ANK3 (ankyrin 3)
- SETMAR (SET and mariner transposase domain methyltransferase)
- MARCHF8 (membrane associated ring-CH-type finger 8)
- CCDC74B (coiled-coil domain containing 74B)
- GNAO1 (G protein subunit alpha o1)
- PIK3R1 (phosphoinositide-3-kinase regulatory subunit 1)
- HTR2B (5-hydroxytryptamine receptor 2B)
- OR52A1 (olfactory receptor family 52 subfamily A member 1)
- BHLHA15 (basic helix-loop-helix family member a15)
- DDX60L (DExD/H-box 60 like)
- PIAS1 (protein inhibitor of activated STAT 1)
- PEX16 (peroxisomal biogenesis factor 16)
- CSNK1E (casein kinase 1 epsilon)
- GALNT7 (polypeptide N-acetylgalactosaminyltransferase 7)
- VMAC (vimentin type intermediate filament associated coiled-coil protein)
- PPIB (peptidylprolyl isomerase B)
- LCTL (lactase like)
- SCN2A (sodium voltage-gated channel alpha subunit 2)
- ZBTB5 (zinc finger and BTB domain containing 5)
- USE1 (unconventional SNARE in the ER 1)
- VANGL1 (VANGL planar cell polarity protein 1)
- ZNF296 (zinc finger protein 296)
- UTP15 (UTP15 small subunit processome component)
- KALRN (kalirin RhoGEF kinase)
- SPATA6L (spermatogenesis associated 6 like)
- SUGT1 (SGT1 assembly cochaperone of MIS12 kinetochore complex)
- CATSPER2 (cation channel sperm associated 2)
- SYF2 (SYF2 pre-mRNA splicing factor)
- C10orf95 (chromosome 10 open reading frame 95)
- PTCH2 (patched 2)
- MSC (musculin)
- CBFB (core-binding factor subunit beta)
- FKBP14 (FKBP prolyl isomerase 14)
- PMVK (phosphomevalonate kinase)
- PPP5C (protein phosphatase 5 catalytic subunit)
- STK11 (serine/threonine kinase 11)
- HLA-DRA (major histocompatibility complex, class II, DR alpha)
- SEC11C (SEC11 homolog C, signal peptidase complex subunit)
- MAEA (macrophage erythroblast attacher, E3 ubiquitin ligase)
- NOTCH4 (notch receptor 4)
- MRPS14 (mitochondrial ribosomal protein S14)
- VRK3 (VRK serine/threonine kinase 3)
- PDE8B (phosphodiesterase 8B)
- PLXNC1 (plexin C1)
- PPP1R1B (protein phosphatase 1 regulatory inhibitor subunit 1B)
- DCTN6 (dynactin subunit 6)
- SHCBP1 (SHC binding and spindle associated 1)
- ZNF282 (zinc finger protein 282)
- PEAK1 (pseudopodium enriched atypical kinase 1)
- MRPS35 (mitochondrial ribosomal protein S35)
- KLK4 (kallikrein related peptidase 4)
- C2orf15 (chromosome 2 open reading frame 15)
- CPD (carboxypeptidase D)
- MGMT (O-6-methylguanine-DNA methyltransferase)
- LTBP1 (latent transforming growth factor beta binding protein 1)
- MATN1 (matrilin 1)
- RCE1 (Ras converting CAAX endopeptidase 1)
- SLC25A19 (solute carrier family 25 member 19)
- JRKL (JRK like)
- HMGN3 (high mobility group nucleosomal binding domain 3)
- MPPED2 (metallophosphoesterase domain containing 2)
- FAT3 (FAT atypical cadherin 3)
- ATP1B1 (ATPase Na+/K+ transporting subunit beta 1)
- JAM2 (junctional adhesion molecule 2)
- TMED5 (transmembrane p24 trafficking protein 5)
- PROM1 (prominin 1)
- NXPH1 (neurexophilin 1)
- BICDL2 (BICD family like cargo adaptor 2)
- AGFG2 (ArfGAP with FG repeats 2)
- METRN (meteorin, glial cell differentiation regulator)
- HSD3B7 (hydroxy-delta-5-steroid dehydrogenase, 3 beta- and steroid delta-isomerase 7)
